Gene list: MGS1454 Murine quad low fat diet age20wk v age12wk GSE17576
Species: Mus musculus
Database: Enrichr library SysMyo Muscle Gene Sets
Study: GSE17576
Set type: genes differentially expressed in disease samples or models against controls
Resource: http://sys-myo.rhcloud.com/

Down-regulated or lower (193):
1110002E22Rik 1810055G02Rik A930003A15Rik Abcg2 Actc1 Adam19 Adamts2 Adgrl1 Adgrl2 AI317395 Angptl1 Anxa5 Apln Aplnr Apobec2 Armcx4 Atrnl1 Atxn7l1 Auts2 B4galt5 BC037032 Bgn Cacna2d4 Capn6 Caprin2
Cav3 Ccdc146 Ccdc28b Cdh11 Chad Chchd1 Chfr Chodl Cib2 Cilp2 Cish Cldn5 Clec11a Col11a1 Col15a1 Col1a1 Col1a2 Col22a1 Col2a1 Col3a1 Col4a1 Col4a2 Col5a1 Col5a2 Col5a3
Col6a1 Col6a2 Col6a3 Col8a1 Cpsf3 Ctsk Cxcl14 Cyp39a1 Dhcr7 Dnmt3a Dpysl3 Dusp6 Ecm2 Eid1 Eln Elovl5 Erp44 Evl Fam114a1 Fap Fat1 Fbln7 Fgf6 Fkbp1a Fkbp7
Flacc1 Fmod Frat2 Galnt18 Gm11451 Gm12276 Gpm6b Gprc5c Gpsm2 Gpx8 Grem2 H2bc6 H3c15 Hacd1 Hbegf Hexb Ibsp Igf1 Igfbp7 Ip6k3 Iqcf4 Irs1 Itgbl1 Kctd3 Kera
Khnyn Klhdc3 Klhl13 Klhl23 Lamc1 Larp4b LHFP Lmod3 Lox Loxl2 Lpar1 Map2k3 Map2k6 Map4k4 Medag Meg3 Mettl21e Mfap4 Mfsd6 Mgp Mlf1 Mpnd Mrtfb Ms4a4d Ndrg4
Ndufc1 Ngf Nrep Nubp1 Nucb2 Olfml3 Omd Pbx3 Pcolce Pdgfrl Pdzd11 Peg3 Pfdn4 Phkg1 Phldb2 Plekhg1 Polr2m Pon1 Postn Ppic Psip1 Ptx4 Pxdn Rap1gap2 Rcn1
Rflnb Rftn1 Rps17 S100a16 S100a4 Scarb1 Scd2 Scube2 Serpinf1 Sertad4 Sgms2 Sike1 Slc25a24 Slc36a4 Smad1 Sparc Spon2 Stap2 Stimate Syt12 Tceal8 Tceal9 Tfrc Thbs1 Thbs4
Thy1 Tmem132a Tmsb4x Tnc Tnmd Tppp Tppp3 Trak1 Trp53inp2 Tspan14 Ube2f Ube2v2 Ust Vgll3 Wasf1 Wfdc1 Wif1 Zfp90
